Gene set: BRD-K21680192_mitoxantrone_MDAMB231_3_h_1.11_um
Species: Homo sapiens
Database: Harmonizome dataset LINCS L1000 CMAP Signatures of Differentially Expressed Genes for Small Molecules
Set type: small molecule perturbation
Association: gene-small molecule associations by differential expression of gene following small molecule perturbation
Measurement: gene expression by L1000 assay

Increased expression (92):
- ISYNA1 (inositol-3-phosphate synthase 1)
- RGCC (regulator of cell cycle)
- ABCG2 (ATP binding cassette subfamily G member 2 (JR blood group))
- TMT1A (thiol methyltransferase 1A)
- CD200 (CD200 molecule)
- CLEC5A (C-type lectin domain containing 5A)
- BCAM (basal cell adhesion molecule (Lutheran blood group))
- IFITM1 (interferon induced transmembrane protein 1)
- CPA3 (carboxypeptidase A3)
- TPGS2 (tubulin polyglutamylase complex subunit 2)
- KRT18 (keratin 18)
- GADD45B (growth arrest and DNA damage inducible beta)
- ITGAV (integrin subunit alpha V)
- CA2 (carbonic anhydrase 2)
- PXDN (peroxidasin)
- ID3 (inhibitor of DNA binding 3)
- SEL1L3 (SEL1L family member 3)
- COL11A1 (collagen type XI alpha 1 chain)
- TUSC3 (tumor suppressor candidate 3)
- CDH6 (cadherin 6)
- EGR1 (early growth response 1)
- IGFBP2 (insulin like growth factor binding protein 2)
- CHN2 (chimerin 2)
- AQP3 (aquaporin 3 (Gill blood group))
- PSAT1 (phosphoserine aminotransferase 1)
- MMP9 (matrix metallopeptidase 9)
- AGRN (agrin)
- PSPH (phosphoserine phosphatase)
- BLNK (B cell linker)
- PECAM1 (platelet and endothelial cell adhesion molecule 1)
- LDOC1 (LDOC1 regulator of NFKB signaling)
- SNAP25 (synaptosome associated protein 25)
- TIMM22 (translocase of inner mitochondrial membrane 22)
- CEMIP (cell migration inducing hyaluronidase 1)
- SYNGR3 (synaptogyrin 3)
- C2CD2 (C2 calcium dependent domain containing 2)
- 1060P11.3
- EMX2 (empty spiracles homeobox 2)
- CYB5A (cytochrome b5 type A)
- H1-0 (H1.0 linker histone)
- NOTCH3 (notch receptor 3)
- TSPAN13 (tetraspanin 13)
- CXCL5 (C-X-C motif chemokine ligand 5)
- ASNS (asparagine synthetase (glutamine-hydrolyzing))
- IFI44 (interferon induced protein 44)
- APOC1 (apolipoprotein C1)
- RASGRP1 (RAS guanyl releasing protein 1)
- PTGS2 (prostaglandin-endoperoxide synthase 2)
- YWHAE (tyrosine 3-monooxygenase/tryptophan 5-monooxygenase activation protein epsilon)
- APOE (apolipoprotein E)
- AGT (angiotensinogen)
- MX1 (MX dynamin like GTPase 1)
- BASP1 (brain abundant membrane attached signal protein 1)
- GATM (glycine amidinotransferase)
- LOC100505650
- ENPP2 (ectonucleotide pyrophosphatase/phosphodiesterase 2)
- PRKCH (protein kinase C eta)
- FBLN1 (fibulin 1)
- ALOX5AP (arachidonate 5-lipoxygenase activating protein)
- HLA-DQB1 (major histocompatibility complex, class II, DQ beta 1)
- KRT7 (keratin 7)
- LCN2 (lipocalin 2)
- S100P (S100 calcium binding protein P)
- APLP2 (amyloid beta precursor like protein 2)
- THY1 (Thy-1 cell surface antigen)
- MAN1A1 (mannosidase alpha class 1A member 1)
- SELENOP (selenoprotein P)
- AKR1B10 (aldo-keto reductase family 1 member B10)
- KRT19 (keratin 19)
- FECH (ferrochelatase)
- IFI44L (interferon induced protein 44 like)
- CLC (Charcot-Leyden crystal galectin)
- CHN1 (chimerin 1)
- CYBB (cytochrome b-245 beta chain)
- AGTR1 (angiotensin II receptor type 1)
- PGGHG (protein-glucosylgalactosylhydroxylysine glucosidase)
- MMP12 (matrix metallopeptidase 12)
- C3 (complement C3)
- KRT23 (keratin 23)
- CD1E (CD1e molecule)
- SLC1A4 (solute carrier family 1 member 4)
- PON2 (paraoxonase 2)
- BAMBI (BMP and activin membrane bound inhibitor)
- SPINK1 (serine peptidase inhibitor Kazal type 1)
- CA1 (carbonic anhydrase 1)
- INHBA (inhibin subunit beta A)
- MEIS2 (Meis homeobox 2)
- RPS4Y1 (ribosomal protein S4 Y-linked 1)
- S100A8 (S100 calcium binding protein A8)
- NMB (neuromedin B)
- S100A9 (S100 calcium binding protein A9)
- SDC2 (syndecan 2)

Decreased expression (118):
ABCA8 ADO ADRB2 AHNAK AHNAK2 AK4 ALDH1A3 ARL4C ARPP19 AUTS2 AXL BHLHE40 BIN1 CCNF CD24 CDC42EP3 CDCA4 CDK5R1 CLEC2B COA1 CXCL14 DDIT4 DKK1 DNAJB1 DST
DUSP4 DUSP5 DUSP6 EFNB2 EIF5 ENC1 ERBIN EREG F2R F3 FAS FEZ1 FHL2 FOLR1 FOSL1 FSTL1 FUT8 FZD7 GATA3 GNAI1 GNAS GPM6B HMGA2 HPGD HSPA6
IER3 IFI16 IL32 IRS2 ITGA6 ITPR1 JADE2 KCNN2 KLF5 LUM MACF1 MAFB MCL1 MKNK2 MLPH MRTFB MT1X MT2A MYBL1 MYC NAV2 NET1 NFIL3 NKX3-1 NOTCH2
OLFM4 PARP8 PDP1 PHLDA1 PIK3R1 PIP PLA2G2A PLAAT4 PLEKHF2 PLK2 PLP1 PLPP3 POSTN PTGER4 PTPRZ1 RFTN1 RPS11 SCGB1D2 SCGB2A2 SFRP1 SLC20A1 SLC39A8 SLC5A3 SMAD3 SNAI2
SOBP SOCS1 SOX9 SPP1 SPRY2 SPTBN1 TGFBR2 THBS4 TIPARP TM4SF1 TNC TNS3 TUBB2A UGCG VGLL4 VPS37B WEE1 ZFP36L1
